# CPC002 VCAP 24H-beclomethasone dipropionate-10.0

Organism: Homo sapiens
Source: Enrichr library LINCS L1000 Chem Pert
Set type: genes differentially expressed after treatment with a drug or compound
Resource: https://clue.io/

Up-regulated or higher (69):
AASS, ACKR4, ADD3, AFF1, ALDH4A1, ALDH6A1, ALOX5AP, APBA1, APOC4, APOD, APOF, APRT, ARHGAP35, ASAP2, ASGR2, ASH1L, ATG12, ATP2A3, BABAM2, BCKDK, BRCA2, BRD3OS, CA4, CACYBP, CAPN10,
CASP6, CCND2, CD7, CDYL, CLEC11A, CRB1, CYLD, DDX19A, DECR2, DPT, ERG, FNDC4, GJB3, GRM4, H2BC21, HBS1L, HDAC6, IGFBP1, ITSN2, KCND2, KIF22, LONRF3, LPCAT4, MTCL1, MTMR1,
MVB12B, NEU2, NPRL3, P2RY2, PPP1R12B, PRDX3, PTPRJ, RAB15, RBCK1, RTN3, SEC63, TAX1BP1, TCERG1, TIPARP, VAV3, WASHC3, XBP1, ZNF821, ZNF862

Down-regulated or lower (24):
EFCAB11, CRYGB, ATG3, HAVCR1, DVL1, EPS8L2, HNF4A, NQO2, CACNB1, EPAS1, IGFBP3, G6PC2, IMPG1, CGRRF1, TAF1, PLXNA1, CRYGC, ATP2B2, RRP1B, DTNA, NUDT7, SLC38A6, CD33, AGL
